Set: pimethixene-2395
Species: Homo sapiens
Database: Harmonizome dataset CMAP Signatures of Differentially Expressed Genes for Small Molecules
Set type: small molecule perturbation
Association: gene-small molecule associations by differential expression of gene following small molecule perturbation
Measurement: gene expression by microarray

Increased expression (98):
- BCAR3 (BCAR3 adaptor protein, NSP family member)
- ZNF695 (zinc finger protein 695)
- ALDH3B2 (aldehyde dehydrogenase 3 family member B2)
- SSX3 (SSX family member 3)
- TEX15 (testis expressed 15, meiosis and synapsis associated)
- PTBP3 (polypyrimidine tract binding protein 3)
- PYGB (glycogen phosphorylase B)
- VEGFC (vascular endothelial growth factor C)
- CYP7B1 (cytochrome P450 family 7 subfamily B member 1)
- SLC20A2 (solute carrier family 20 member 2)
- CCDC57 (coiled-coil domain containing 57)
- PTPRF (protein tyrosine phosphatase receptor type F)
- KLF12 (KLF transcription factor 12)
- SPRR1B (small proline rich protein 1B)
- RTEL1 (regulator of telomere elongation helicase 1)
- ARG2 (arginase 2)
- CBR3 (carbonyl reductase 3)
- PTCRA (pre T cell antigen receptor alpha)
- ING2 (inhibitor of growth family member 2)
- RASSF9 (Ras association domain family member 9)
- BLTP1 (bridge-like lipid transfer protein family member 1)
- LZTS3 (leucine zipper tumor suppressor family member 3)
- APOBEC3C (apolipoprotein B mRNA editing enzyme catalytic subunit 3C)
- ATOSB (atos homolog B)
- ICA1 (islet cell autoantigen 1)
- EN1 (engrailed homeobox 1)
- NOP16 (NOP16 nucleolar protein)
- HCRTR2 (hypocretin receptor 2)
- DOCK6 (dedicator of cytokinesis 6)
- SOD3 (superoxide dismutase 3)
- PRDM1 (PR/SET domain 1)
- LOC441601
- NPR1 (natriuretic peptide receptor 1)
- SPRR1A (small proline rich protein 1A)
- NFIX (nuclear factor I X)
- RARRES2 (retinoic acid receptor responder 2)
- NXPE3 (neurexophilin and PC-esterase domain family member 3)
- PIGQ (phosphatidylinositol glycan anchor biosynthesis class Q)
- AGTR1 (angiotensin II receptor type 1)
- CDS1 (CDP-diacylglycerol synthase 1)
- RGS3 (regulator of G protein signaling 3)
- PLEK2 (pleckstrin 2)
- TNFRSF12A (TNF receptor superfamily member 12A)
- KCTD2 (potassium channel tetramerization domain containing 2)
- GNL3LP1 (G protein nucleolar 3 like pseudogene 1)
- GAB1 (GRB2 associated binding protein 1)
- ATP1B1 (ATPase Na+/K+ transporting subunit beta 1)
- LGSN (lengsin, lens protein with glutamine synthetase domain)
- SLC10A1 (solute carrier family 10 member 1)
- PRKCE (protein kinase C epsilon)
- LIMS2 (LIM zinc finger domain containing 2)
- PRX (periaxin)
- LPAR1 (lysophosphatidic acid receptor 1)
- CAMSAP1 (calmodulin regulated spectrin associated protein 1)
- RPL10 (ribosomal protein L10)
- HPGD (15-hydroxyprostaglandin dehydrogenase)
- CYP4F12 (cytochrome P450 family 4 subfamily F member 12)
- H2BC15 (H2B clustered histone 15)
- KCNIP1 (potassium voltage-gated channel interacting protein 1)
- FOXD2 (forkhead box D2)
- KIF3C (kinesin family member 3C)
- POU2F2 (POU class 2 homeobox 2)
- ALX3 (ALX homeobox 3)
- ATAT1 (alpha tubulin acetyltransferase 1)
- CYP3A5 (cytochrome P450 family 3 subfamily A member 5)
- BNC2 (basonuclin zinc finger protein 2)
- ARNT (aryl hydrocarbon receptor nuclear translocator)
- OCA2 (OCA2 melanosomal transmembrane protein)
- VPS41 (VPS41 subunit of HOPS complex)
- FBXW10B (F-box and WD repeat domain containing 10B)
- GSTT1 (glutathione S-transferase theta 1)
- RRAS (RAS related)
- RCN3 (reticulocalbin 3)
- KLRF1 (killer cell lectin like receptor F1)
- ZNF440 (zinc finger protein 440)
- VCL (vinculin)
- PDE8B (phosphodiesterase 8B)
- NPPA (natriuretic peptide A)
- CXCL12 (C-X-C motif chemokine ligand 12)
- CREM (cAMP responsive element modulator)
- PAPSS2 (3'-phosphoadenosine 5'-phosphosulfate synthase 2)
- WIPI1 (WD repeat domain, phosphoinositide interacting 1)
- PMCHL1 (pro-melanin concentrating hormone like 1 (pseudogene))
- GSTA3 (glutathione S-transferase alpha 3)
- ROBO4 (roundabout guidance receptor 4)
- HOXB3 (homeobox B3)
- CMAHP (cytidine monophospho-N-acetylneuraminic acid hydroxylase, pseudogene)
- NOTCH4 (notch receptor 4)
- ABI3BP (ABI family member 3 binding protein)
- ROCK2 (Rho associated coiled-coil containing protein kinase 2)
- MTMR8 (myotubularin related protein 8)
- TPST1 (tyrosylprotein sulfotransferase 1)
- CDC42BPA (CDC42 binding protein kinase alpha)
- CD58 (CD58 molecule)
- TNNT2 (troponin T2, cardiac type)
- NR5A2 (nuclear receptor subfamily 5 group A member 2)
- DNAJC1 (DnaJ heat shock protein family (Hsp40) member C1)
- MTSS2 (MTSS I-BAR domain containing 2)

Decreased expression (99):
- IPO8 (importin 8)
- PRRG1 (proline rich and Gla domain 1)
- KRI1 (KRI1 homolog)
- ALDH1B1 (aldehyde dehydrogenase 1 family member B1)
- MINDY3 (MINDY lysine 48 deubiquitinase 3)
- CCT6B (chaperonin containing TCP1 subunit 6B)
- FANCC (FA complementation group C)
- TLR1 (toll like receptor 1)
- CHRNA10 (cholinergic receptor nicotinic alpha 10 subunit)
- KCNA3 (potassium voltage-gated channel subfamily A member 3)
- ANP32A-IT1 (ANP32A intronic transcript 1)
- HOPX (HOP homeobox)
- ZNF696 (zinc finger protein 696)
- DENND4C (DENN domain containing 4C)
- SREK1IP1 (SREK1 interacting protein 1)
- P2RX5 (purinergic receptor P2X 5)
- COLEC10 (collectin subfamily member 10)
- RASA2 (RAS p21 protein activator 2)
- GAMT (guanidinoacetate N-methyltransferase)
- FHL3 (four and a half LIM domains 3)
- ANO10 (anoctamin 10)
- RARS1 (arginyl-tRNA synthetase 1)
- SCAI (suppressor of cancer cell invasion)
- CDH10 (cadherin 10)
- ZNF276 (zinc finger protein 276)
- BCKDK (branched chain keto acid dehydrogenase kinase)
- IL18 (interleukin 18)
- TGM5 (transglutaminase 5)
- TXLNG (taxilin gamma)
- CCDC71 (coiled-coil domain containing 71)
- ISG15 (ISG15 ubiquitin like modifier)
- POMZP3 (POM121 and ZP3 fusion)
- TRAC (T cell receptor alpha constant)
- GAB2 (GRB2 associated binding protein 2)
- FOXN2 (forkhead box N2)
- IRAK4 (interleukin 1 receptor associated kinase 4)
- RELB (RELB proto-oncogene, NF-kB subunit)
- STUM (stum, mechanosensory transduction mediator homolog)
- RNF31 (ring finger protein 31)
- SAV1 (salvador family WW domain containing protein 1)
- BRAF (B-Raf proto-oncogene, serine/threonine kinase)
- PIK3R5 (phosphoinositide-3-kinase regulatory subunit 5)
- GPRIN2 (G protein regulated inducer of neurite outgrowth 2)
- LAIR2 (leukocyte associated immunoglobulin like receptor 2)
- PYCR3 (pyrroline-5-carboxylate reductase 3)
- NEDD4 (NEDD4 E3 ubiquitin protein ligase)
- ADA2 (adenosine deaminase 2)
- PGPEP1 (pyroglutamyl-peptidase I)
- BPI (bactericidal permeability increasing protein)
- SPON2 (spondin 2)
- DHX35 (DEAH-box helicase 35)
- CD82 (CD82 molecule)
- RNASE3 (ribonuclease A family member 3)
- AOAH (acyloxyacyl hydrolase)
- ANKFY1 (ankyrin repeat and FYVE domain containing 1)
- H2BC6 (H2B clustered histone 6)
- CPTP (ceramide-1-phosphate transfer protein)
- OR7E156P (olfactory receptor family 7 subfamily E member 156 pseudogene)
- SCML1 (Scm polycomb group protein like 1)
- GSTCD (glutathione S-transferase C-terminal domain containing)
- SLC8B1 (solute carrier family 8 member B1)
- SEC31B (SEC31 homolog B, COPII component)
- MXD3 (MAX dimerization protein 3)
- DDB2 (damage specific DNA binding protein 2)
- BAHD1 (bromo adjacent homology domain containing 1)
- SNAPC2 (small nuclear RNA activating complex polypeptide 2)
- CCNT1 (cyclin T1)
- TCTA (T cell leukemia translocation altered)
- ACP6 (acid phosphatase 6, lysophosphatidic)
- PPP1R3C (protein phosphatase 1 regulatory subunit 3C)
- FAM163A (family with sequence similarity 163 member A)
- ZNF747 (zinc finger protein 747)
- OGDH (oxoglutarate dehydrogenase)
- SEMA3G (semaphorin 3G)
- NOL10 (nucleolar protein 10)
- TUBA3C (tubulin alpha 3c)
- PLCB3 (phospholipase C beta 3)
- MAGEF1 (MAGE family member F1)
- APOLD1 (apolipoprotein L domain containing 1)
- SUGP1 (SURP and G-patch domain containing 1)
- GTF3C5 (general transcription factor IIIC subunit 5)
- SMPD2 (sphingomyelin phosphodiesterase 2)
- SHPK (sedoheptulokinase)
- ABHD18 (abhydrolase domain containing 18)
- FAM50B (family with sequence similarity 50 member B)
- CAPN15 (calpain 15)
- KIAA0753 (KIAA0753)
- ASAP1 (ArfGAP with SH3 domain, ankyrin repeat and PH domain 1)
- LAX1 (lymphocyte transmembrane adaptor 1)
- TRPV1 (transient receptor potential cation channel subfamily V member 1)
- AKT1 (AKT serine/threonine kinase 1)
- H2BC12L (H2B clustered histone 12 like)
- KIZ (kizuna centrosomal protein)
- GMPPB (GDP-mannose pyrophosphorylase B)
- GIN1 (gypsy retrotransposon integrase 1)
- CTSK (cathepsin K)
- FANCF (FA complementation group F)
- MAPK3 (mitogen-activated protein kinase 3)
- ACADSB (acyl-CoA dehydrogenase short/branched chain)
